BRD-K52911425_-666_MCF7_6.0_h_10.0_um
Homo sapiens, Harmonizome dataset LINCS L1000 CMAP Signatures of Differentially Expressed Genes for Small Molecules

Set type: small molecule perturbation
Association: gene-small molecule associations by differential expression of gene following small molecule perturbation
Measurement: gene expression by L1000 assay

Increased expression (28):
1060P11.3, ANKRA2, ARHGAP32, BNIP3L, CALCOCO1, CCDC28A, CCNG2, CEP57, CFB, CITED2, COQ8A, CTDSP2, HBP1, INSIG1, KDM3A, MYC, NBR1, PDCD4, PNRC1, SCGB1D2, SCGB2A2, SLC38A2, TFF3, TKTL1, TMEM135,
TPP1, TXNIP, YPEL5

Decreased expression (33):
- ATF5 (activating transcription factor 5)
- CALM1 (calmodulin 1)
- CCND3 (cyclin D3)
- CCNE2 (cyclin E2)
- CDC25A (cell division cycle 25A)
- CDR2L (cerebellar degeneration related protein 2 like)
- CEBPA (CCAAT enhancer binding protein alpha)
- CHORDC1 (cysteine and histidine rich domain containing 1)
- CTPS1 (CTP synthase 1)
- DDX39A (DExD-box helicase 39A)
- DNAJA1 (DnaJ heat shock protein family (Hsp40) member A1)
- DNAJB1 (DnaJ heat shock protein family (Hsp40) member B1)
- GABPB1 (GA binding protein transcription factor subunit beta 1)
- GAS2L1 (growth arrest specific 2 like 1)
- GINS2 (GINS complex subunit 2)
- HBEGF (heparin binding EGF like growth factor)
- HSPB8 (heat shock protein family B (small) member 8)
- HSPH1 (heat shock protein family H (Hsp110) member 1)
- JMJD6 (jumonji domain containing 6, arginine demethylase and lysine hydroxylase)
- JPT1 (Jupiter microtubule associated homolog 1)
- LRRC59 (leucine rich repeat containing 59)
- NAA15 (N-alpha-acetyltransferase 15, NatA auxiliary subunit)
- NACC2 (NACC family member 2)
- NOP16 (NOP16 nucleolar protein)
- PFKP (phosphofructokinase, platelet)
- PHLDA2 (pleckstrin homology like domain family A member 2)
- RPS6KA1 (ribosomal protein S6 kinase A1)
- SLC27A2 (solute carrier family 27 member 2)
- SLC7A11 (solute carrier family 7 member 11)
- SLC7A5 (solute carrier family 7 member 5)
- SRSF2 (serine and arginine rich splicing factor 2)
- TUBB4B (tubulin beta 4B class IVb)
- YKT6 (YKT6 vesicular SNARE protein)
